ferulic-acid
Homo sapiens, Harmonizome dataset LINCS L1000 CMAP Chemical Perturbation Consensus Signatures

Set type: small molecule perturbation
Association: gene-small molecule associations by differential expression of gene following small molecule perturbation
Measurement: gene expression by L1000 assay

Increased expression (216):
PTPN1, BDH1, KDM5B, ZNF672, C2CD2L, RAD9A, GVINP1, ANKRD49, GAB2, SPTLC2, CRYZ, EZH2, CCNA1, IMPA2, ZBTB14, TJP1, ZNF223, STX3, PRRC1, SLCO3A1, TSC22D3, RAB6A, CLEC2B, EFCAB14, PROSER1,
CEACAM21, FCHO1, RRP8, LGALS8, RNF122, TSHB, HBP1, IL18, CIITA, EPS15L1, COG4, TESK1, FOXO4, SRSF11, TXNIP, EIF4A2, TCAF1, ACBD3, RAB2A, ZNF318, FAM30A, ETS2, INTS8, KDM2A, SUCLG1,
RBM4B, ASTE1, KLHL24, HSPB8, CENPC, CDIPT, TRAPPC6A, ARID4A, ZMYM6, CAMLG, GREB1, SCML2, DENND1C, UVRAG, AP1G1, LYVE1, OSBP, SELL, AKTIP, RESF1, PMAIP1, SYF2, ICAM3, PAPSS2, UNC13B,
ZSCAN9, GSTM2, LILRB2, PRP4K, ZNF250, BLK, C9orf78, NCOA3, RBM4, GSTZ1, CFL1, ITCH, CRYM, KAT6A, BSDC1, GFM1, CLCN6, DDX27, WDR26, SAA3P, SCP2, CDK12, SAMD9, ZNF83, NTNG1,
ATP6V1B2, CEBPB, EMSY, INHBC, SOX4, EPS15, FBXO46, TMEM59, FIP1L1, EIF4EBP2, LRIF1, SUMO1, TAS2R16, NHS, MBIP, ZNF451, ATP10B, NDST3, GPR17, PARP1, SSBP3, GPATCH2L, RPL15, WT1, RGS3,
MKRN1, CD47, CEP135, GLS2, PCSK5, CLIC5, RYR2, XBP1, TCP11, SMG1, VAMP1, ATP6V1A, ARL8B, ASH1L, RSF1, RSRP1, COX6C, GBP2, PPP1R16B, KLK11, CNOT8, H2BC12, P2RY10, MPZL1, PAX8,
KRCC1, CDK2AP2, MON1B, TXNRD1, TRIM21, ZXDC, PRDM2, RALGPS1, CASK, RPL22, SNIP1, ZNF480, BMP7, GLE1, NDUFV1, HOXD1, AAMDC, ATG2B, FOXA1, TAS2R1, POLB, TMED2, C2, C21orf91, CTSD,
PSMD5, GDAP1L1, DIAPH2, ARK2N, IFNA21, JUND, CEP162, SMARCA4, CLDN1, RPS6KB1, NMU, IRF8, AMMECR1, CDKN1C, SIGIRR, LAMP3, FCHSD2, SIAH2, RPL17, HINFP, ATXN3, CCDC7, PRR5L, PID1, RLN1,
USP8, KIF21B, ESRP1, ZSCAN31, WDR44, ARHGAP6, C1orf50, TNFSF13, CELSR2, HLX, WDR47, RHOT1, MED8, LUC7L3, SETD1B, DCP2

Decreased expression (221):
BCAR3, SACS, GAA, NAA80, PSCA, FOSL1, SLC19A1, UGP2, LOXL2, PEX7, EPS8L1, G6PC3, SLC4A4, CSN3, UPK2, EMP3, WNT5B, SRI, FZD7, OXSR1, SERPINA3, FGF5, PLA2G10, MEAK7, PPP1R3C,
CTRC, ZNF91, NME4, CD151, TMC7, ZEB1, PITPNC1, CROT, EN1, GRSF1, URB1, FGFR1, IFNGR2, BMERB1, TEX13B, UBE2G2, TRMT2A, SLC27A6, CBFB, ZNF423, COL8A2, LEF1, NKX3-2, ADM, ARHGEF9,
PLAAT2, GOLIM4, CTRB2, SYTL2, MRTO4, AGPAT5, NRG2, CDK2AP1, MPDU1, RAB40AL, PON2, FABP5, NRN1, AXL, SLC22A4, PRKN, IL17RC, EXOSC7, FJX1, PNLIPRP1, LHX5, TMEM158, GCFC2, ART3, SCAMP4,
ACTR3B, PCDHA5, C6orf15, POSTN, COL9A2, KCNE1, ID3, TIMP3, TRDMT1, ADAM9, PDE9A, VGLL1, GALNT2, FABP4, LTF, COPZ2, GABRP, PACRG, TBC1D1, TIMCC, HES1, FSTL1, GPX1, ATP13A1, RYR3,
PARVB, GLT8D2, PEX26, GAST, COASY, CD59, SMYD2, BARX1, MTCL1, CACNA1F, AARSD1, SLC14A1, PFAS, CFAP410, FOXD1, TRIP13, NOP16, TM4SF1, ELN, RBPJL, TPI1, MRPL23, SEMA4G, JAM3, GEMIN8,
PRRX2, PHKG1, SOX9, CTAG2, OXCT1, CHI3L2, UBE2E3, RHBDL1, EFNB3, TIMM23, PYY, OGFRL1, UCK2, GALE, KHNYN, GPRC5A, TEX11, DGUOK, KCNJ12, EHBP1, MZT2A, CLPS, FZD2, FOXC1, CAPN6,
SFRP1, FABP7, AZGP1, DZIP1, SLC35G2, LGI1, HOXC8, ZIC4, ANTKMT, MCMBP, PDE4C, AQP3, NIP7, PIP, PFKP, GDF5, EPCIP, ZNF385D, RANBP1, SPATS2L, DHRS12, OSBP2, SH3TC1, TWNK, GPR39,
B3GAT1, OSBPL1A, PDLIM1, SLC13A2, PDE4A, SCNN1B, GPR161, COA3, TLE2, ITPA, DST, FAM234B, HHAT, STEAP3, SDC1, MCCC2, MPV17, PTCH2, ANKRD28, ARHGAP12, TICAM1, PCDH8, ZFHX4, ITGB4, DPF3,
CLPP, THBS3, CSN2, S100A4, NDUFAF3, CAMK2N1, SLC1A2, GAMT, WNT1, CRACDL, PLIN3, RSPH14, STK39, SCMH1, PACS2, CST1, LGALS1, TFB1M, WNT16, MOK, CXXC4
